# CPC016 MCF7 6H-pd 198306-10.0

Organism: Homo sapiens
Source: Enrichr library LINCS L1000 Chem Pert
Set type: genes differentially expressed after treatment with a drug or compound
Resource: https://clue.io/

Up-regulated or higher (33):
ABCD3, ACBD3, ADH5, ALPG, APMAP, ASCC3, ASRGL1, BTBD2, BTF3P11, CBLL1, CDC14B, CDH3, CST6, CUL9, DCAF10, ELK4, ENPP1, GAPDH, GNL3L, IL6ST, ITGB2, KCNK5, LIMCH1, NR0B2, NR3C1,
OR10J1, PGAM1, RPA2, SLC27A3, SMNDC1, SNCA, TBC1D1, TRIM13

Down-regulated or lower (31):
- AKR1C1 (aldo-keto reductase family 1 member C1)
- ARHGAP15 (Rho GTPase activating protein 15)
- ASGR1 (asialoglycoprotein receptor 1)
- ASIC2 (acid sensing ion channel subunit 2)
- ATP9A (ATPase phospholipid transporting 9A)
- ATXN7L1 (ataxin 7 like 1)
- BHLHE40 (basic helix-loop-helix family member e40)
- BSPRY (B-box and SPRY domain containing)
- CAPNS1 (calpain small subunit 1)
- CASP10 (caspase 10)
- CCDC33 (coiled-coil domain containing 33)
- CCDC40 (coiled-coil domain 40 molecular ruler complex subunit)
- CCHCR1 (coiled-coil alpha-helical rod protein 1)
- CD7 (CD7 molecule)
- DLEC1 (DLEC1 cilia and flagella associated protein)
- DLGAP1 (DLG associated protein 1)
- EED (embryonic ectoderm development)
- ERBB3 (erb-b2 receptor tyrosine kinase 3)
- FKBP4 (FKBP prolyl isomerase 4)
- FOXG1 (forkhead box G1)
- GOLGB1 (golgin B1)
- HDGFL3 (HDGF like 3)
- LPGAT1 (lysophosphatidylglycerol acyltransferase 1)
- MAN2B1 (mannosidase alpha class 2B member 1)
- MMP1 (matrix metallopeptidase 1)
- NR4A2 (nuclear receptor subfamily 4 group A member 2)
- PGRMC1 (progesterone receptor membrane component 1)
- PPIL2 (peptidylprolyl isomerase like 2)
- PRDM4 (PR/SET domain 4)
- PTMA (prothymosin alpha)
- ST7 (suppression of tumorigenicity 7)
